Gene set: carbarsone-3991
Species: Homo sapiens
Database: Harmonizome dataset CMAP Signatures of Differentially Expressed Genes for Small Molecules
Set type: small molecule perturbation
Association: gene-small molecule associations by differential expression of gene following small molecule perturbation
Measurement: gene expression by microarray

Increased expression (99):
- ABCC6 (ATP binding cassette subfamily C member 6)
- ADAM22 (ADAM metallopeptidase domain 22)
- ADH7 (alcohol dehydrogenase 7 (class IV), mu or sigma polypeptide)
- AGTR1 (angiotensin II receptor type 1)
- ALDH3B1 (aldehyde dehydrogenase 3 family member B1)
- ALDOB (aldolase, fructose-bisphosphate B)
- BBC3 (BCL2 binding component 3)
- BLTP1 (bridge-like lipid transfer protein family member 1)
- BTRC (beta-transducin repeat containing E3 ubiquitin protein ligase)
- C1orf105 (chromosome 1 open reading frame 105)
- CASP8 (caspase 8)
- CBFA2T2 (CBFA2/RUNX1 partner transcriptional co-repressor 2)
- CBS (cystathionine beta-synthase)
- CCL27 (C-C motif chemokine ligand 27)
- CD58 (CD58 molecule)
- CDC42 (cell division cycle 42)
- CHRNA9 (cholinergic receptor nicotinic alpha 9 subunit)
- CHRNB1 (cholinergic receptor nicotinic beta 1 subunit)
- CNTNAP2 (contactin associated protein 2)
- COL4A6 (collagen type IV alpha 6 chain)
- COMMD4 (COMM domain containing 4)
- CROCCP3 (CROCC pseudogene 3)
- CTSS (cathepsin S)
- CUBN (cubilin)
- DIAPH2-AS1 (DIAPH2 antisense RNA 1)
- DNAJB12 (DnaJ heat shock protein family (Hsp40) member B12)
- DOCK10 (dedicator of cytokinesis 10)
- DST (dystonin)
- DTX2P1-UPK3BP1-PMS2P11 (DTX2P1-UPK3BP1-PMS2P11 readthrough, transcribed pseudogene)
- EXOC7 (exocyst complex component 7)
- FCER1G (Fc epsilon receptor Ig)
- FN1 (fibronectin 1)
- FRK (fyn related Src family tyrosine kinase)
- GRIK2 (glutamate ionotropic receptor kainate type subunit 2)
- H4C3 (H4 clustered histone 3)
- HBS1L (HBS1 like translational GTPase)
- ICOSLG (inducible T cell costimulator ligand)
- IL12B (interleukin 12B)
- IL36A (interleukin 36 alpha)
- IQCK (IQ motif containing K)
- KDM5B (lysine demethylase 5B)
- KHK (ketohexokinase)
- KRTAP9-9 (keratin associated protein 9-9)
- LILRB1 (leukocyte immunoglobulin like receptor B1)
- LPP (LIM domain containing preferred translocation partner in lipoma)
- MAN2A2 (mannosidase alpha class 2A member 2)
- MOG (myelin oligodendrocyte glycoprotein)
- MSTN (myostatin)
- MYH2 (myosin heavy chain 2)
- NFKBIL1 (NFKB inhibitor like 1)
- NRN1 (neuritin 1)
- NRP2 (neuropilin 2)
- NSUN6 (NOP2/Sun RNA methyltransferase 6)
- NUDT7 (nudix hydrolase 7)
- OBSL1 (obscurin like cytoskeletal adaptor 1)
- OMG (oligodendrocyte myelin glycoprotein)
- PCSK5 (proprotein convertase subtilisin/kexin type 5)
- PDGFA (platelet derived growth factor subunit A)
- PDIA2 (protein disulfide isomerase family A member 2)
- PGM5 (phosphoglucomutase 5)
- PKD2L2 (polycystin 2 like 2, transient receptor potential cation channel)
- PLSCR2 (phospholipid scramblase 2)
- PLXNA2 (plexin A2)
- PPARD (peroxisome proliferator activated receptor delta)
- PPP1R3D (protein phosphatase 1 regulatory subunit 3D)
- PPP4R4 (protein phosphatase 4 regulatory subunit 4)
- PREX2 (phosphatidylinositol-3,4,5-trisphosphate dependent Rac exchange factor 2)
- PRKCI (protein kinase C iota)
- PRKG1 (protein kinase cGMP-dependent 1)
- PTBP3 (polypyrimidine tract binding protein 3)
- PTGDS (prostaglandin D2 synthase)
- RAB6B (RAB6B, member RAS oncogene family)
- RBM26 (RNA binding motif protein 26)
- RHOBTB3 (Rho related BTB domain containing 3)
- RIBC2 (RIB43A domain with coiled-coils 2)
- RPS6KB1 (ribosomal protein S6 kinase B1)
- SGSM3 (small G protein signaling modulator 3)
- SH3BP1 (SH3 domain binding protein 1)
- SHMT1 (serine hydroxymethyltransferase 1)
- SMAD4 (SMAD family member 4)
- STATH (statherin)
- SUSD5 (sushi domain containing 5)
- SYMPK (symplekin scaffold protein)
- THAP9 (THAP domain containing 9)
- THBD (thrombomodulin)
- THOC5 (THO complex subunit 5)
- TIMM8A (translocase of inner mitochondrial membrane 8A)
- TNFRSF25 (TNF receptor superfamily member 25)
- TPTE (transmembrane phosphatase with tensin homology)
- TRA2A (transformer 2 alpha homolog)
- TRMT44 (tRNA methyltransferase 44 homolog)
- TSPAN8 (tetraspanin 8)
- TUBA4B (tubulin alpha 4b)
- URB1 (URB1 ribosome biogenesis factor)
- UTP14A (UTP14A small subunit processome component)
- VGF (VGF nerve growth factor inducible)
- VILL (villin like)
- WNK1 (WNK lysine deficient protein kinase 1)
- ZNF639 (zinc finger protein 639)

Decreased expression (95):
ABCB8 ABHD4 ADGRE2 AGO4 ANKFY1 ARC ARHGEF1 ARID3A ARPIN B9D2 C1orf21 CAPN15 CASP5 CBX4 CCNO CIDEB CLUHP3 CNIH3 CRMP1 CTSK DEAF1 DNAL4 DNM3 EFNA3 ELOA2
EPN1 EYA3 FRMPD1 GNA14 GPR19 GPRIN2 GTPBP2 HDAC7 HROB IFNA17 IGFLR1 IL12RB1 IL17RA IL1RAPL2 ISYNA1 ITGAL ITGB7 JMJD4 KCNJ12 KDM8 KRT33A KRT8P12 LIME1 LMTK1 LPCAT3
LRRK1 LYL1 MMP10 MNMIP1 MYO1F NECTIN2 NIPAL2 NOL12 NUBP2 OBSCN PADI1 PARM1 PC PID1 PIM2 PLA2G7 PLBD1 PLCB3 PLD3 PLEKHO2 PPP2R3B PRR15L PRR4 PSORS1C1 PTK6
RIMBP2 RPRM SCG2 SECISBP2 SLAMF7 SLC16A6 SLC18A2 SLC22A4 SLC46A3 SLITRK5 SPEG SSTR4 TDRD7 TENM4 TNFSF12 UAP1L1 USP5 WNT1 ZCWPW1 ZNF667
